# Amsacrine_SW 900

Organism: Homo sapiens
Source: Harmonizome dataset Tahoe Therapeutics Tahoe 100M Perturbation Atlas
Set type: drug perturbation
Association: gene-drug perturbation associations by differential expression of gene following drug perturbation
Measurement: gene expression by RNA-seq

Amsacrine perturbation in SW 900 cell line (Tahoe Therapeutics)

Increased expression (100):
NDRG1, TRIO, FAM13A, CXCL8, HILPDA, KCNMA1, HSP90AA1, STC2, SLC2A3, MYOF, FLNA, LIMCH1, ABL2, GPRC5A, CRIM1, ERO1A, SLC5A3, PLIN2, RNF145, VEGFA, RBPJ, P4HB, GRB10, SPTBN1, FLNB,
AHNAK, SFTPA2, PLEC, INTS6, HSP90AB1, HIVEP2, PTK2, ERRFI1, APLP2, CAPZA2, FOSB, EEF2, SLC2A1, RYBP, FMNL2, SOD2, MACF1, FTH1, LMNA, P4HA1, FOS, FOSL1, RASAL2, CTBP2, PAG1,
SPTAN1, DOCK5, UBA6, SIRT1, EZR, YAP1, ANXA5, PPP1R15A, PLOD2, RIOK3, SEMA3C, PDIA4, LOXL2, INSIG2, MRPS6, GALNT2, MCL1, HSP90B1, HELZ, ESYT2, DSTN, IDS, FERMT2, PER1, CD109,
LYST, XPO1, HOOK2, APBB2, SEMA4A, SOX9, MBNL1, QSOX1, ENO1, TPM3, CADM1, HERC4, MYO1B, IRS2, AEBP2, ANXA2, PDIA3, MAP4K5, FAM193B, NFE2L1, FXR1, TRA2A, SSBP2, BIRC3, DDIT4

Decreased expression (100):
- PTGS2 (prostaglandin-endoperoxide synthase 2)
- CYP1B1 (cytochrome P450 family 1 subfamily B member 1)
- ITGA1 (integrin subunit alpha 1)
- FN1 (fibronectin 1)
- NRG1 (neuregulin 1)
- OSMR (oncostatin M receptor)
- GLIS3 (GLIS family zinc finger 3)
- TMEM156 (transmembrane protein 156)
- EXT1 (exostosin glycosyltransferase 1)
- HIF1A (hypoxia inducible factor 1 subunit alpha)
- SQSTM1 (sequestosome 1)
- SYT1 (synaptotagmin 1)
- ETV1 (ETS variant transcription factor 1)
- ABCA1 (ATP binding cassette subfamily A member 1)
- NAMPT (nicotinamide phosphoribosyltransferase)
- NRP1 (neuropilin 1)
- ITGA2 (integrin subunit alpha 2)
- GAPDH (glyceraldehyde-3-phosphate dehydrogenase)
- ASPH (aspartate beta-hydroxylase)
- VCL (vinculin)
- ETV6 (ETS variant transcription factor 6)
- KLHL5 (kelch like family member 5)
- FOXP1 (forkhead box P1)
- PELO (pelota mRNA surveillance and ribosome rescue factor)
- TMSB10 (thymosin beta 10)
- EFNA5 (ephrin A5)
- IFI16 (interferon gamma inducible protein 16)
- SMOX (spermine oxidase)
- B4GALT5 (beta-1,4-galactosyltransferase 5)
- ARL6IP1 (ARL6 interacting reticulophagy regulator 1)
- CENPF (centromere protein F)
- TAS2R14 (taste 2 receptor member 14)
- RUNX2 (RUNX family transcription factor 2)
- MKI67 (marker of proliferation Ki-67)
- ASPM (assembly factor for spindle microtubules)
- MCTP2 (multiple C2 and transmembrane domain containing 2)
- STAT1 (signal transducer and activator of transcription 1)
- TPT1 (tumor protein, translationally-controlled 1)
- SSH1 (slingshot protein phosphatase 1)
- HLA-B (major histocompatibility complex, class I, B)
- TFPI (tissue factor pathway inhibitor)
- TOP1 (DNA topoisomerase I)
- CD44 (CD44 molecule (IN blood group))
- TPR (translocated promoter region, nuclear basket protein)
- IFI27 (interferon alpha inducible protein 27)
- HNRNPH1 (heterogeneous nuclear ribonucleoprotein H1)
- NIPBL (NIPBL cohesin loading factor)
- FNBP1 (formin binding protein 1)
- FAF2 (Fas associated factor family member 2)
- NTN4 (netrin 4)
- VMP1 (vacuole membrane protein 1)
- CAB39 (calcium binding protein 39)
- MAP3K5 (mitogen-activated protein kinase kinase kinase 5)
- HS2ST1 (heparan sulfate 2-O-sulfotransferase 1)
- ARPC2 (actin related protein 2/3 complex subunit 2)
- SOS1 (SOS Ras/Rac guanine nucleotide exchange factor 1)
- GCC2 (GRIP and coiled-coil domain containing 2)
- AOPEP (aminopeptidase O (putative))
- RRBP1 (ribosome binding protein 1)
- CDH11 (cadherin 11)
- PTBP3 (polypyrimidine tract binding protein 3)
- ZMYND8 (zinc finger MYND-type containing 8)
- WWTR1 (WW domain containing transcription regulator 1)
- ITGB5 (integrin subunit beta 5)
- ETNK1 (ethanolamine kinase 1)
- LRP5 (LDL receptor related protein 5)
- SOX4 (SRY-box transcription factor 4)
- NCOA7 (nuclear receptor coactivator 7)
- ZBTB20 (zinc finger and BTB domain containing 20)
- NPC1 (NPC intracellular cholesterol transporter 1)
- SMURF2 (SMAD specific E3 ubiquitin protein ligase 2)
- UBE2K (ubiquitin conjugating enzyme E2 K)
- EREG (epiregulin)
- HPCAL1 (hippocalcin like 1)
- ADD3 (adducin 3)
- CCDC91 (coiled-coil domain containing 91)
- TPM4 (tropomyosin 4)
- TM9SF3 (transmembrane 9 superfamily member 3)
- RAB31 (RAB31, member RAS oncogene family)
- DCBLD2 (discoidin, CUB and LCCL domain containing 2)
- PTPRE (protein tyrosine phosphatase receptor type E)
- GPCPD1 (glycerophosphocholine phosphodiesterase 1)
- CDCP1 (CUB domain containing protein 1)
- MON2 (MON2 regulator of endosome-to-Golgi trafficking)
- CTNND1 (catenin delta 1)
- ZC3HAV1 (zinc finger CCCH-type containing, antiviral 1)
- EGR1 (early growth response 1)
- SEC31A (SEC31 homolog A, COPII component)
- PRRC2C (proline rich coiled-coil 2C)
- TMEM131 (transmembrane protein 131)
- S100A6 (S100 calcium binding protein A6)
- MBD5 (methyl-CpG binding domain protein 5)
- NHS (NHS actin remodeling regulator)
- TMSB4X (thymosin beta 4 X-linked)
- SYNJ2 (synaptojanin 2)
- FMN1 (formin 1)
- RTN4 (reticulon 4)
- KCNQ5 (potassium voltage-gated channel subfamily Q member 5)
- SMIM14 (small integral membrane protein 14)
- DDX5 (DEAD-box helicase 5)
